Silenced gene: NPIPA8
Species: Homo sapiens
Database: CM4AI KOLF21J CRISPRi Gene Perturbation Atlas, Harmonizome

Up-regulated genes (221):
PCDHGB4, CFAP206, C11orf86, PDK4, SPAG8, ZPBP, AKR1B15, IGFL3, REC114, CAVIN3, LRP5, CFAP107, PNPLA6, PSKH2, SYTL4, SERPINB8, PLA2G10, LRRD1, THADA, TRIM74, C19orf67, SLX1A, ABCG5, C5orf52, VAX2,
FZD1, TIGIT, DAPP1, GATA6, COL19A1, CLEC14A, KDM1A, NANOGNB, RORC, SYN3, SPMIP8, AXDND1, JAM2, PARD3B, PDYN, GABRR2, KIAA1549, LRRC10B, NUDT16, PAGE2B, CFHR5, CFAP45, BHLHA9, CPA2, ADGRA1,
PAPLN, WDR64, IL21R, RFC2, RDH8, CLRN2, NHERF4, SNTG1, DAZAP1, SLX1B, ENPP5, C20orf144, RSPH10B, TAS2R10, PKDREJ, MTNR1B, DPEP2, SLC22A16, ZNF772, LRRC31, PRTN3, SCNN1G, ZNF831, TREX1, KCNV1,
CYP2J2, ACE2, S100A1, CD8A, DMTN, BMP5, CNGB3, KAZALD1, KCNS2, SEZ6L, SPNS2, GRAP, HRG, ZNF324B, WFDC6, KIF2C, CRPPA, NUTM2B, NRSN1, ARID1A, C16orf78, GABRR1, FOXK1, PRSS37, THSD1,
SPIN4, C1QL2, MYH7B, GREP1, CIMIP2B, OR9Q1, C17orf114, C11orf16, AVP, FAM229A, PWWP2A, SPAG6, MS4A7, POTEI, GABRA1, CHRNB3, MYOCOS, REELD1, KCNA1, NPIPB8, LYNX1, PTGES2, CCDC27, NXNL1, ITGA8,
UBA7, ANKRD33, PYDC1, GOLGA8N, C20orf202, TEKT5, DNASE1L2, ITGBL1, THPO, ANKRD30B, CLEC4D, F11, ANKRD22, CRYBA1, RAB6C, GIMAP2, RGS8, FAM81B, PDIA2, LRRC49, RLF, GFRA3, HMGA1, F7, FKBP6,
MAGEA10, KCNF1, SPACA7, KCNE4, MAP3K7CL, NR1I3, LILRB3, TMCO5A, PNMA5, CCR3, KRT86, SRD5A2, ADH6, ATP6V1B1, OVCH1, TSHZ1, CCDC185, HBG1, SLC25A30, FAM167A, UGT2B15, DTHD1, GFM1, SNORC, SERINC4,
KCNMB1, CCDC71L, WNT9B, UBE2L5, CX3CL1, KLHDC1, CA1, CREB3L3, SEPTIN14, C11orf87, PLA1A, SLC36A2, VTN, DYNLRB2, GOLGA6L7, NKAPL, NDUFV1, EEF1AKMT2, HPR, CALHM5, TPBGL, SYNPR, LOC122539214, TMEM121, IGFBP7,
TMIGD2, SLC17A3, CPLX1, LBX2, PGR, FAM193A, SMAD2, EIF4E3, TSLP, SLC6A7, RNF222, FRK, TERB1, COL22A1, ZNF648, ACTL10, SIGLEC16, ISLR2, SMIM35, TFAP2A, MISP
